CDK6 CPC004 HA1E 6H:BRD-K12057390-001-02-5:10
Homo sapiens, KEA3, L1000FWD kinase drug targets library

Content: genes that change under drugs that target the kinase (L1000)

Genes (443):
ABCA2, ACKR3, ACTA2, ADAMTS5, ADH1B, AHNAK, AKR1B10, ALDH3A2, ALDOB, ALOX5, ALPL, AMACR, ANGPT1, ANKRD10, ANXA1, ANXA2, AOX1, APOC1, ARHGAP29, ARHGAP32, ARHGDIB, ASMTL, ASPN, ATP9A, AUTS2,
BASP1, BDKRB2, BICC1, BIN1, BTG3, C1QA, C1QB, C4BPA, C7, CACNA2D2, CALM3, CAMK2N1, CASP7, CAV1, CAVIN1, CBLB, CCL2, CCNB1IP1, CCNF, CD14, CD163, CD27, CD320, CD53, CD55,
CD59, CD69, CDC14B, CDC42EP3, CDCP1, CDKN1A, CEP170, CHEK2, CHI3L2, CHST2, CITED1, CLCA2, CLEC2B, CLEC5A, CLIC5, COL5A1, COL8A2, COMP, CPE, CTSB, CTSK, CXCL1, CXCL13, CXCL8, CYB5A,
CYB5R1, CYBA, CYFIP1, CYFIP2, CYP26B1, CYP2B7P, CYP51A1, DBI, DCAF10, DCBLD2, DDIT4, DDX17, DDX3Y, DHCR7, DIPK1A, DIXDC1, DLK1, DMAC2L, DMXL1, DNAJB1, DNAJB6, DNAJC12, DOCK9, DUOX2, DUSP10,
DUSP4, DUSP5, DUSP6, DZIP3, E2F2, EEF1D, EHHADH, EIF1AY, EIF3G, EIF4B, EIF5, EIF5A, ELANE, ELN, ELOVL4, EML1, EMP1, ENO1, ENPP4, ETS1, EVI2A, F13A1, F2RL1, FAM169A, FBXL12,
FBXO11, FCN3, FGFR2, FGFR3, FHL1, FMO1, FMO2, FN1, FOLR1, FOSL1, FOXG1, FOXN3, FOXO4, FSCN1, FXYD2, GALNT6, GET1, GIMAP5, GMFG, GNAI1, GNAS, GOLGA8A, GOLM1, GPI, GPM6B,
GPRC5A, GPSM2, GPX1, GPX3, GREM1, GRWD1, GSTP1, H1-10, HAMP, HBB, HBEGF, HEATR1, HERPUD1, HIGD2A, HK1, HK2, HLA-B, HLA-C, HLA-DPB1, HLA-DQA1, HLA-F, HLA-G, HLF, HMOX1, HNMT,
HOMER3, HOXB2, HOXB6, HSD17B11, HSDL2, HSPA1A, ICAM2, IDI1, IER3, IFI6, IGF1R, IGHD, IGHM, IGKV1-5, IGL, IGLV1-40, IGLV3-19, IGSF3, IL13RA2, IL6ST, IMPA2, INSIG1, INSM1, ISG20, ITGBL1,
JCHAIN, KDM5D, KLF9, KLK10, KRT18, LAMC2, LAPTM5, LCN2, LDHB, LDLR, LEF1, LEPR, LGR4, LMNA, LMO2, LMO4, LRRN3, LY96, MACF1, MAN1A1, MAT2A, MBNL2, MCL1, MCM4, MCUB,
MGP, MME, MMP10, MN1, MNAT1, MOK, MPDZ, MSLN, MSMO1, MT1F, MT1G, MT1M, MT1X, MTA1, MUC5B, MXRA7, MYH10, N4BP2L1, NAP1L2, NCOA2, NDRG1, NGRN, NNMT, NOP56, NR2F2,
NRN1, NTRK2, NUPR1, ODC1, OGN, OLFM1, OLFM4, OPHN1, ORC1, OSR2, OXA1L, P2RX5, PAH, PAWR, PAX8, PCDH8, PCK1, PCMTD2, PCNA, PCSK1N, PDGFD, PDIA6, PDLIM5, PER2, PEX11A,
PGAM1, PHLDA1, PHLDA2, PHLPP1, PI3, PKD2, PLAC8, PLAT, PLAU, PLAUR, PLCB1, PLPP1, PNP, POU2AF1, POU4F1, PPP1R13B, PPP1R3C, PRAME, PRKAR2B, PRKCD, PRKCSH, PRKD1, PRR7, PRUNE2, PSAT1,
PSD3, PSMF1, PTGDS, PTGER4, PTGFR, PTPN13, PTPRA, PTPRK, PTX3, QPCT, QPRT, RAB13, RAC2, RB1CC1, RBCK1, RBP1, RBPMS, RCAN1, RCAN2, RDH11, RGS4, RGS5, RHOBTB3, RIPK4, RNASE4,
RNASET2, RNF44, RPN2, RPP25, RPS4Y1, S100A1, S100A6, S100A8, S100P, SAP30, SATB2, SCAMP1, SCARB2, SCD, SCD5, SCG5, SCGB1D2, SCGB2A1, SCGB2A2, SCML1, SCYL3, SDHA, SELENOP, SERPINA1, SERPINB3,
SERPINB9, SERPINE2, SERTAD2, SFN, SFRP1, SFRP4, SFTPC, SHC1, SHOX2, SLC16A1, SLC16A7, SLC22A3, SLC25A6, SLC26A2, SLC30A1, SLC39A8, SLC3A1, SLC43A3, SLC4A4, SLCO2B1, SLCO4C1, SLPI, SNRPB, SNX10, SOCS1,
SORBS1, SPOCK2, SRGN, SRPX, SRSF5, STAB1, STK39, STON1, STX1A, STXBP2, SULF1, SVIL, SYNGR3, TBX2, TCAF1, TCF4, TCF7L2, TCN1, TCTA, TENT5A, TENT5C, TERF1, TFAP2A, TFPI, TFRC,
TGFB1I1, TGFBR2, TGM2, THBS1, THBS2, TIAM1, TKT, TKTL1, TM4SF1, TMEM158, TMEM204, TMEM38B, TMEM47, TMEM87A, TNIK, TRBC1, TRIM36, TRPC1, TTC33, TUBB6, TUFT1, TWF1, TXNDC9, TXNL1, TYRP1,
UCKL1, UCP2, VAMP2, VCAN, VDAC1, VNN1, VSIG4, VTCN1, WFDC2, WSB2, WT1, YEATS4, YTHDF1, YWHAE, ZBTB10, ZDHHC6, ZNF652, ZSCAN31
